Gene list: TMEM59
Organism: Homo sapiens
Source: Harmonizome dataset CM4AI KOLF21J CRISPRi Gene Perturbation Atlas
Set type: gene perturbation
Association: gene-gene perturbation associations by differential expression of gene A following perturbation of gene B
Measurement: gene expression by RNA-seq
transmembrane protein 59. This gene encodes a protein shown to regulate autophagy in response to bacterial infection. This protein may also regulate the retention of amyloid precursor protein (APP) in the Golgi apparatus through its control of APP glycosylation. Overexpression of this protein has been found to promote apoptosis in a glioma cell line. Alternative splicing results in multiple transcript variants. [provided by RefSeq, Feb 2015] (NCBI Entrez Gene Database, 9528)

Increased expression (343):
ANKRD42-DT, DES, PAX7, CSF1R, MST1R, PPP1R3G, PADI2, ARHGAP30, PCDHA1, CHRD, C22orf23, FCRLB, HLA-DOB, SNAP25, PCDHB10, RNF227, TNC, SOX7, TBC1D28, CMTM2, FXYD3, RASSF6, PIWIL3, PACRG, CFAP90,
LTF, H2BC8, MRO, OR2AG2, C22orf42, GJB5, KRT23, SLC25A45, C8orf48, PHB2, GLUD2, SLC5A9, SLC5A1, NPAP1, ZNF492, GIP, RXFP2, LIPH, DMBX1, GNLY, NCMAP, SCGB3A1, TNFRSF6B, SLC6A4, GJB3,
TMEM276-ZFTRAF1, OXCT2, KCNE4, GAGE12B, ADAT3, LGR5, GNRHR, PRDM12, CLCN1, CPLX3, RPEL1, LCN10, PTGER2, NRROS, FFAR4, HBA1, PAX8, PTH2, SLC15A5, STAP1, APOA2, CEP295NL, NEU4, ADAD2, LYNX1,
GYS2, COXFA4L3, ERVW-1, ROPN1B, HBG2, PNLIPRP2, PNLIPRP1, STX11, SPRR2F, FMOD, SAG, ZNF446, ARMCX5-GPRASP2, C15orf62, ABCA8, FYB1, NSG2, SPMAP1, SPMAP2L, CIROZ, PNMA6F, FAM240C, LRRC8C-DT, CPNE8-AS1, H3C14,
IHO1, CLEC20A, ERFE, PLPP4, DNAI7, UBE2QL1, LGSN, DMP1, PTPRB, WSCD2, RAB41, DNMT3L, DPF3, SLC22A16, P2RY6, P2RY2, SIX1, TMEM212, TMPRSS11D, UPK3B, IFIT2, VIT, LRRC72, PLEK2, C9,
CDKN2C, C1QTNF2, C1QL2, MYH13, GDF10, IL5, LRIT3, C10orf67, CCR6, EDAR, ATP6V1F, RGR, MRLN, CNTF, NXNL1, LRTM2, GRK1, BTNL3, AQP3, PRSS3, CLRN1, LCN2, SLC7A9, PRM1, LAIR1,
ZSCAN4, PCDHGB2, ACKR1, SUN3, DBX2, ACSM4, IER5L, FOSB, HSPB9, MAGEB17, B4GALT5, DYTN, TTBK1, GP1BB, PCDHGB4, FAM177B, SLC47A2, C16orf78, PRSS38, DAPL1, CD27, RIBC1, LRRC25, KLHL10, GPR146,
TM4SF19, CNR2, WNT4, SMPD1, DRC7, FCER1G, SCNN1B, ZC3H12D, CDH15, TRIM55, GABRR1, RSPH10B, PCDHGA7, PLA2G4D, COMP, IL1B, SLC22A24, CATIP, FGR, AICDA, CRYBA1, OR52N1, PSD2, AHSG, NPR3,
TCN1, ZNF396, PTPN7, TPH1, FUT5, CARNS1, NLRP1, DHRS9, RNF148, NUTM2F, FRMPD1, PSORS1C2, SLX1A, DKK2, ICAM4, GAREM1, OSCAR, TECTA, LIPA, ATR, KDM4C, PNMA8B, SIT1, BAALC, ALPK1,
TSHR, CRYBG3, ARHGEF9, STX5, PRKDC, TBC1D5, COL10A1, MIOS, TACC1, MARVELD1, NRF1, CENPVL3, LRATD1, ADGRB3, ADCK2, SLC37A4, OR2A5, ALLC, DCLK3, CCDC89, GALR3, OR2A42, LDHC, DNAAF19, CAPN14,
BYSL, DDX55, KCNS3, WDR43, UST, ZNF417, SLCO5A1, MSH3, ZNF468, DENND3, CNBD1, TOMM7, PNKP, SFTPD, TENM3, BEX2, FAM219B, KCND2, CMTM3, GASK1A, PTPRG, TNS3, DNAJB12, NRXN1, ZC3H15,
SFPQ, YJU2B, SMN2, DNAH11, PRICKLE2, PRSS23, KLF15, ERI3, ZNF23, SECISBP2, B3GALNT1, AUTS2, KLHDC3, SH3RF1, CANX, LRCH2, VOPP1, SMARCA4, TTC28, SEC23B, NOL10, PARP4, RGPD2, SESTD1, SPIB,
PLIN5, CD99L2, RNMT, CYP4X1, MAPRE3, RIPK2, PRODH, PM20D1, ASCC2, ADD2, ZFPM2, TMTC2, CCBE1, CDKL2, SPAG17, ADAMTS6, PBX1, P3H3, CHIC1, PSMF1, ADCYAP1R1, GMCL1, OGFOD3, ARMC3, TTC8,
C5orf22, IGSF6, NPIPA2, GNRH1, GSTM2, BRINP3, RASD2, MAGEL2, NSDHL, PSPN, SLC22A31, CA5B, ATG10, TFR2, PLBD1, TAP1, PORCN, NR5A2

Decreased expression (161):
ABCC5, NUDT17, DCAF12L1, ELMO3, CLDN18, GPX2, C9orf153, FMO2, SHD, RPH3A, PPP1R3C, PARP15, NPIPA6, TICAM1, TBCA, BAG3, APOM, TMEM132E, GYPE, CHGB, MARCHF9, ACTL6B, PRDM7, PABPC1L2B, S1PR5,
TMPRSS11E, NECAB2, RAB9B, IGFL4, FAM24B, SPINK1, NOXO1, CSTL1, ZNF706, INHA, TCIRG1, PCDH17, NDNF, RNF128, S100A14, SEZ6L, TBC1D23, TMEM59, PTRH1, HPSE, RPL19, CBR3, FDFT1, CD4, NSUN2,
PLCL1, ATOSB, OSCP1, HHIPL1, ARRDC2, ADCY4, CRYGS, CD9, PRKCD, SURF2, YARS2, HEMK1, SNCB, CDCA4, SEMA7A, WASF3, CNN1, ADA, GRPEL2, SLC39A7, ATP6V0B, WASHC2A, TEAD1, ZNF316, STK26,
CHPF, MAGT1, SRP9, TMC4, HMX2, MAF1, RPS3, TSPAN10, SLC7A14, FA2H, PGBD2, UTP15, LTV1, VWA2, STX3, CHCHD10, CD63, BAZ1B, DNAAF3, SPACA9, FKBP5, IRGQ, ILK, USP46, TDP1,
TRABD2A, ZNF699, UNC93B1, FANK1, DLL1, BTN3A1, PPIL3, TUBA1B, PGAP2, ZIC5, ACCS, ELOC, JRKL, C1GALT1C1, NDUFB7, TRAPPC10, NMB, AAMP, OPRD1, PIP4P1, CRYZL1, GPX4, TLL2, PRKAR1B, TXNL4A,
HERC3, MARCKSL1, LOC124904542, AOC2, H2AC21, RABEPK, BACE2, HOOK3, TPBG, FMN2, CDC42BPA, LRIF1, AIF1, HMGCS1, NPTX1, CYB5D2, RPS2, USP13, EPM2AIP1, CLINT1, LGALS8, CCN2, PIGH, AAMDC, ACAP3,
NSUN4, UCMA, HEMK2, B4GALT1, RAB37, FAM174B, P2RY1, PFDN4, COLEC12, SOHLH2, HEATR5A
